# IGF1R KNOCKOUT MOUSE GSE32936 SAMPLE 1929

Organism: Mus musculus
Source: KEA3, kinase perturbations GEO library
Content: genes that change after a single kinase is perturbed (GEO study)

Genes (292):
Gpr119, Kcnu1, Pcf11, Rhov, Psma8, Rnase13, Cpa4, Pcdhb1, Adgrf2, Bmal1, B4galnt4, Vat1l, Mael, Clvs1, Adh7, Cidec, Teddm1a, A1cf, Rpe65, Slpi, AU040320, Igsf5, Ak5, Zcwpw1, Casr,
Il19, Myl7, Capn11, Creb3l3, Ints2, Cldn22, Dusp5, Tex13b, Pdcl2, Tfap2e, Hcst, Dgkk, Ttll6, Cby3, Bnc1, Zmynd12, Wscd1, Mybphl, Acin1, SAA2-SAA4, Agxt, Usp43, Cilp2, Htr3a, Sox30,
Dmxl1, Fgf17, Fras1, Cdh3, Cadps, Ffar1, Dnajb13, Cdhr5, Igfbp1, C19ORF12, Slc35e3, Slurp1, Or4c15, Zfp711, Tmem163, Gtsf1, Foxq1, Plin1, Dkk4, Lrrtm1, Phlda2, Bdkrb1, Gpr18, Rem2, Tff2,
Or10k2, Tmem184a, Spon2, Lhx2, Tmem200b, Smug1, Hus1b, Orc1, CCL3L3, Tceanc, LOC100506944, Slc5a7, Snph, Alox15, Syt10, Cbln1, Myl4, Kif15, Grb7, Cfi, Sh2d4b, Gip, Cxcl13, Entpd3, Or52a5,
Mfap3, Or13c3, Or4d11, Klrg1, Fga, C9ORF117, Tppp2, Cfap100, Cfap52, Catsperq, Odf1, Rpa3, Clec4a2, Rab20, Bmp3, Cldn20, Dscc1, Gjd4, Fbxl21, C17ORF99, Cdrt4, Spata9, Rab39a, Hmgcs2, Angpt4,
Cgn, Serpini2, Spata3, Il9r, Nfil3, KIAA1755, Cxcl17, R3hdml, Ctxn2, C1ORF68, Catsper1, Krt32, Or14j1, Clrn3, C20ORF85, Ppp4r4, Fat3, Clec4e, Hes5, Vsx1, Riok1, Ugt8a, Wdr12, Tmem229a, Epha8,
Dlx4, Lyzl1, Atp6v0d2, Scel, Ly6g5c, C17ORF75, Tceal7, Kbtbd8, Tspan8, Lrfn2, Fscn2, Cybrd1, Adamts4, Pspn, Pcsk1, F11, Camkk1, Acsm3, Tnfrsf11b, Iqcc, Tarm1, Nrg3, Lrit2, Rab26, Serpinb2,
Or11h6, Spp2, Or52l1, H4c4, Kcna2, Nnat, Or6c2, Rassf10, Il23a, Sqle, CYP2B6, Tlr5, Adnp, Rbsn, Grm6, Cyp11a1, Prdm8, Frem1, Hoxc4, Garin4, Prdm6, Ndst4, Amdhd1, Rims2, Gprin3,
Cplx1, Spaca3, H2bc3, Exph5, Fgf12, Nmu, Patl2, Sema4f, Hoxc6, Spata21, Cntn3, C4ORF22, Sucnr1, Sycp2l, Thbs4, Cabp7, Il1f10, Nppc, C2ORF72, Ascl3, Sp3, Il17ra, Cspg5, LOC102723475, Fuca1,
Parp11, H2ac21, Oxgr1, Txlnb, Pmfbp1, Ccdc148, Epha6, Rgs7bp, C20ORF141, Tspan10, Ptprn, Psma6, Bpifa3, Vgll3, Npbwr1, Gpr52, Pskh1, Ncapg, Tlx2, Cd160, C10ORF90, Adgrf3, Srcin1, ZNF558, Cst8,
Nr4a1, Slc25a41, CST9L, Pnpla5, Frs3, Ap3b2, Arg1, Ptger2, Crisp2, Fez2, Ubd, Crb2, Slc17a7, Olfml2a, Bhlhe22, Irx6, Jazf1, Mpp2, Ikbke, Shox2, Lrp8, Lrrn1, Slc22a3, Scarf1, Depdc1a,
Abcd2, Fabp7, Mgst3, Sema3e, Tal2, Fcer1a, C4ORF51, Ucp1, Gtse1, Rab25, Nr1i2, Igfbp2, Glod5, ZNF483, Samd11, Gspt2, Ces4a
